Organism: Homo sapiens
Source: Harmonizome dataset LINCS L1000 CMAP Chemical Perturbation Consensus Signatures
Set type: small molecule perturbation
Association: gene-small molecule associations by differential expression of gene following small molecule perturbation
Measurement: gene expression by L1000 assay

Increased expression (189):
LRPAP1 UNC13B BLCAP ZNF331 SND1 PDCD4 NENF MLEC ULK1 MON1B CDK5RAP3 MTHFD2 SARAF SNRNP200 GRN DGKD CWC25 XRCC6 STIM1 WRN FDFT1 KIF21B GCC1 RNMT MAP3K4
KIF5C FZD3 EPHX2 UNC119B MAP1A CDK12 PIM1 EEIG1 STARD3 ZZEF1 TMEM8B PYCR1 H2BC5 MAST2 ASIC3 CLTCL1 RORB THRA ABCA7 UBA1 SUSD6 HAUS6 NIPAL3 SCGB2A2 DMRT1
ELOA CPSF4 TNFAIP1 KIAA0930 ST13 NAPA TAOK2 RPL23A CYTH1 TRAFD1 GBP2 KIF2C KDM1A AHCTF1 SEC61A1 EFHD1 NUCB2 ASNS NCAM1 CSNK2A2 PPP2R1B TRIM24 GLG1 RIMS3 MCOLN1
ZXDC CRISP2 USP11 EEF2 DEDD CLSTN2 UBR2 NR4A2 TUFM SF3B2 HMGN5 AKAP9 CD81 ZRSR2 RNF38 ACADVL CAMK2B ANKRD13C-DT ASTN2 HECTD3 NONO SLC7A5 LMBR1L ASAP3 MARCHF6
EXT2 ATP6AP1 EEF1A1 CTSZ CLIP2 BAG6 KIAA0513 TUBB2B HNRNPA2B1 GFPT2 PNP PRSS16 EZH1 NBR1 GNAT3 BCOR HTATSF1 RND2 INSR BBS9 BTAF1 YKT6 INPP5K ARF1 DAZL
MARCHF8 PGAP3 TENT5A AZU1 CTAG2 MAP1B ADD2 NELL2 SNHG14 DCP2 SLC16A2 B4GALT3 LRAT GABARAPL1 MKRN1 ASCC2 SYNE2 NAALAD2 RPL41 CA5BP1 DRAP1 CARS1 TRIM28 IQGAP1 HNRNPM
HSD17B3 CD72 ATXN2L ST3GAL1 SYBU KPTN C14orf132 SETX PACSIN2 USP32P2 OPRPN CAMP SERINC3 CMTR1 KCNG1 CASP9 UBE4A DHTKD1 ZKSCAN5 GIMAP5 TMEM214 ADAR PLXNA3 NPTXR TYW1
KIF22 IRGQ YARS1 DIRAS3 TTC3 MTMR3 PABPC4 CPA1 PPP1CC TMEM127 BEGAIN CLSTN1 SSBP3 BPGM

Decreased expression (248):
VDAC1, SNRPF, RPS3A, RPS27A, RPS15A, GUCY1A1, HTR2B, FOXN3-AS2, METTL5, MOXD1, ATP5PO, TRIM48, ARHGAP24, TYRP1, TIMM9, RPL22, ENTPD1, FCGR2A, FCGR2B, SFN, RPS21, PLA2G3, NIT2, METTL8, AKR1C3,
THOC7, HOPX, PTRH2, BTF3, NPHS2, RPL26L1, PHC3, EPHB4, CPA3, SPIN2A, NUP37, SMNDC1, RIPPLY3, TTC22, RAB32, FRAS1, CNDP2, PPIC, FASTKD2, TXN, IVL, NDUFA8, MRPL34, NRIP2, GEMIN6,
ERG, TRPV5, GPX2, ATP5MC3, NDUFC1, CASP8, ARL5A, IRAK3, ZBTB44, RAB38, SCAND1, MRPL58, FASTKD3, FMO1, PLN, OLA1, CTSC, XYLB, HLA-DRA, MRPS7, GPR20, MECOM, RPS14, TYR, KYAT3,
SLC5A4, FCER1A, NCF2, FILIP1L, LORICRIN, CD86, AMOT, DSC1, POLE2, WIPF1, PTK2, HSD17B11, EIF2S1, MAIP1, KRT2, WASHC3, NDUFA1, KRTAP2-4, LCE2B, NOL11, LY6G6C, AIMP2, PON2, UBE2D2, ADAM30,
CEL, NDUFAF4, NDUFB1, MRPL22, TIMM8B, ATP5PD, MRPL17, PCLAF, PTGER3, BOLA1, SH2D3C, ALG5, GSTCD, ZBTB24, DCTD, ADAM8, SPINK5, NR2F6, DCHS2, RGS1, CD320, CYP19A1, UMPS, KRT6A, FKBP3,
NPY5R, CASP4, MRPL46, NDUFB3, LINC00472, TIMM13, SLC19A4P, SNRPD1, ZNF362, MEOX1, UTP11, NIPSNAP3B, AGTR2, UQCRQ, LY86, MDH1, VWA7, CLEC7A, KRT1, ATF1, CIAPIN1, GUCY1B1, MMP12, SLIRP, DKK4,
ATF5, MRPL57, ZKSCAN7, NDUFS4, KCNJ15, MNAT1, GRM1, TCF21, MRPL19, PRKY, PSMA5, PPCS, CAMK1D, GNAI1, POLR3K, OSGEPL1, PKD1L1-AS1, THUMPD2, WDR12, LST1, KPLCE, TRIM32, EPN3, DTYMK, OTUB2,
MRPS22, PAX2, NTAQ1, FMOD, GRM6, FBXW10B, GTF2A2, PWP1, RPS29, TUBB6, GDF10, SFTPB, SNAPC5, MRPL40, EGFL6, AKAP5, KLF5, C1orf174, CCDC51, AASDHPPT, LSM4, COX7B, TACSTD2, NDUFA6, HLA-DRB1,
GJB5, TAS2R4, SNX5, MRPL13, KHDRBS2, MYDGF, OCA2, PTPRO, PSMB7, HOXB2, SPRR1B, CCN3, PSMA3, CHAD, TFAP4, DERA, NFU1, FERMT1, IL19, PSMB2, MRPS16, S100A2, FBN2, TMC6, COMMD8,
EOLA2-DT, HOXB1, PCDH7, IFNA10, HTR3A, MRPL39, WNT8B, GPR87, XPA, RMI1, C11orf21, CHRNB3, DCTPP1, MRPS11, NXT1, CLEC4A, SLURP1, TPSAB1, SNRPE, RPA3, C7, ITPA, SLC24A2

Gene set: BRD-K67666705
